# LJP006 LNCAP 3H-GSK-2126458-3.33

Organism: Homo sapiens
Source: Enrichr library LINCS L1000 Chem Pert
Set type: genes differentially expressed after treatment with a drug or compound
Resource: https://clue.io/

Up-regulated or higher (37):
TFPI, CFD, ORC1, KLHL21, PCLAF, ELANE, EEF1A2, SAT1, PCNA, DNAJC12, SCYL3, SELENOP, PLIN2, KDM3A, ENPP2, SCGB2A1, XPO7, PON2, LAMA3, SCGB1D2, SOX4, MXI1, RAB40B, HMOX1, SLC1A1,
BLNK, NEFL, SLC35F2, TSC22D3, SLC4A1, CCNG2, HBP1, H2AC6, MBNL2, TBX3, MX2, CDKN1B

Down-regulated or lower (28):
ACTA2, ALCAM, CD24, CDC25A, CSRP1, DDIT4, DDX3Y, FABP5, H2AX, LEF1, MAT2A, MSMO1, PCP4, PMAIP1, RGS4, RRS1, RTN3, SDC2, SMCO4, SPINT2, SPP1, STC1, SULF1, TACSTD2, THBS1,
TIMP3, TSPYL5, WFDC2
